Organism: Homo sapiens
Source: Harmonizome dataset LINCS L1000 CMAP CRISPR Knockout Consensus Signatures
Set type: gene perturbation
Association: gene-gene associations by differential expression of gene A following perturbation of gene B
Measurement: gene expression by L1000 assay

Increased expression (250):
MAP7 TFF1 TFF3 NTS AGR2 DLGAP5 RPS4Y1 BIRC5 MMP12 NUSAP1 CCNA2 CD200 TATDN2 POLE2 IMPA2 DPYSL3 PBX1 ANP32E KIF20A LGALS13 PRC1 GRIA2 SUB1 HMGB2 ASF1B
PLN LMNB1 HBB MAP3K5 SLC27A2 CEACAM5 MPO CLCA1 SET CEP55 PCSK1 PSIP1 CDCA3 TRMT5 SORD KIF15 PLA2G2A SPINT2 GCH1 ELANE PSRC1 OIP5 RNASEH2A SPC25 ACTG2
MAP2K6 PAK1 MYH11 ATP8A1 OLFM1 AURKB GREB1 SMC2 CD99 SRSF1 ANXA6 CLIC4 TOP2A FOXM1 PRIM1 AKAP7 KIF5C GLOD4 CCT4 MDFIC MYBL2 LMNB2 HMGB3 CEP15 NEK2
TDP1 STMN1 SERPINE2 CDKN3 NUP37 DEFA6 ASPM NQO2 UGT2B17 HADHA TYRP1 LGR5 RHOA BUB1 CDCA4 ITM2A NCAPD3 GINS1 NCAPG2 ALDH1A1 PPA2 PAFAH1B3 SI PBK ENPP2
KIF18B PGD FGL2 TPX2 CDC20 CSRP3 MCM2 RBBP4 MAD2L1 EPHB2 FBXO5 BCLAF1 CNN1 SEPHS1 TIMM9 RAD23B ABHD10 OLFM4 HMGB1 CDC25B GCA RPA3 CD2 TCF21 RFC3
GINS2 SRC ADAM28 GPD1L KIF1B ECT2 RARRES1 UBE2N HOPX PTTG1 GMDS CPA3 DHCR7 P2RY14 TMEM158 MYB ICMT RRM2 ENO2 HEPH SUV39H1 CTNNAL1 DHFR HMMR LBR
ZNF589 GALNT12 GUCY2C ASCL1 DEFA5 RANBP1 UBE2C MSH2 PDLIM3 KANK2 LIG1 GSTA4 TMEM38B TFDP1 TMPO SPAG5 COMMD10 ACE2 PSMC3 CDK1 SPINK4 VBP1 DDHD2 SPARCL1 GPA33
ILF2 FGFR3 MCUB NEIL3 TSPAN8 DCXR AMD1 TSPAN6 NOVA1 BDH1 PDSS1 USP7 CENPF ALDH1A2 NUCKS1 DCK TIA1 ESD MTARC1 CSE1L LMOD1 MCM6 SNRPA SYNGR3 BTNL8
COQ2 CENPX AGPAT5 H1-10 HSD11B1 RPS5 GEMIN2 DES CNOT8 SUCLG1 ACTB EML4 PXMP2 SPINK5 FANCG ERAP2 MEP1A CPVL RMI1 PRKD3 STOML2 PUM2 ASH2L RACGAP1 MCM10
PTTG3P CDT1 UQCRC2 CCNB1 PDZRN3 THYN1 HPGD CPS1 PARPBP TIMELESS EEF1A2 PCLAF GLO1 HAUS4 ATRAID NCAPD2 NHERF1 SKIC8 PRMT1 FCER2 GZMB TTK ANXA13 SRP72 CASC3

Decreased expression (250):
IFI27, PEG10, CTNND1, IFI44L, MX1, ATF3, HMOX1, GADD45A, H2BC5, GNAS, ISG15, CTSD, IFIT1, GPNMB, HSPA1A, CXCL8, H2AC6, HTRA1, XIC, CDKN1A, PLK2, KRT14, CRYAB, RGCC, H1-2,
IFI6, IER5, FTH1, MIR22HG, IRF7, CD9, MGLL, PTK2B, JAG1, IPO13, SLPI, TNFRSF10B, MET, ADIRF, IFI44, MT1E, SERPINA5, MT1X, MVP, ZMAT3, TFPI2, LYPD1, EMP1, DEFB1, SGK1,
FN1, CCL20, GPRC5A, SERPINB2, IL1B, ASS1, ECM1, GPR137B, VEGFA, CFB, MX2, TNFSF10, TIPARP, IL1R1, TRIM8, MAFB, DKK1, IGF2R, RND3, CSRP2, AMOTL2, FAM110B, HOXC10, EFNA1, PLXNB2,
CTSA, MAFF, SIK1, CYP4B1, SLC2A6, PXDC1, BCL3, PLAAT3, BTG1, AKAP9, POLR2D, RHBDF1, H2BC12, WASL, CP, KRT7, ANXA1, TACSTD2, TRIM22, NEU1, PFKFB3, SOX4, G0S2, FBN2, IFRD1,
TIMP3, BTG2, RRAGC, TMBIM1, TICAM1, THBS2, PLAUR, IFIT3, CCN2, TMEM140, BIK, CA12, SCPEP1, MAP1LC3B, TRIM29, SGCE, FOXD1, OSBPL3, NT5E, GPX1, NOTCH1, BLNK, LMNA, TNFRSF12A, TGFA,
SAT1, IGF1R, CRABP2, BEX4, GAREM1, PLAAT4, CX3CL1, LAMB1, PLEKHM1, JMJD6, TM9SF3, PHLDA1, UPP1, TUFT1, SLC30A1, SQSTM1, JUP, OSBPL2, SPOCK1, INHBA, LGALS3, S100A11, ZDHHC7, GRAMD2B, KDM6B,
ZNF91, ALOX5, ZSWIM8, ZBED2, KRT23, MICAL1, GBA1LP, NFATC3, DNAJB9, PPP1R15A, KLHL24, MNT, UBE2L6, RSAD2, UCP2, RFTN1, TRIB1, IFIH1, RALA, RAB9A, ANPEP, ITGAV, SLC38A1, MT1G, TPST2,
GLRX, BAMBI, ARHGEF2, BGN, DNAJB2, FRMD4B, MT1H, RPS27L, IL1RN, SLC20A1, FAT1, PIK3CA, SDC4, SNAI2, ANGPTL4, PPP1R3C, RRAGD, ELF4, DUSP14, SP100, KRT17, C3, DUSP6, TNFRSF21, INPP4B,
CADM1, MXRA5, E2F3, EPHA2, GOLT1B, C5AR1, DGKA, ABCG1, MT1HL1, SERPINE1, SLC2A10, WIPI1, N4BP1, TNFAIP3, PLK3, NPC1, PTK2, ZFP36, KLF6, ARL4C, HBEGF, LY6E, AHNAK2, SLC2A1, PDLIM4,
AKR1B1, GRN, ZNF394, EYA2, TBC1D8, HERC6, SOWAHC, XAF1, VNN1, AREG, IGLL1, GPX4, ACSL3, KCTD12, OAS2, ANKRD11, MDK, GABARAPL1, CDH6, MCOLN1, FSCN1, LAMC2, NOTCH2NLA, ZFP36L1, IFIT2

Set: VTCN1
V-set domain containing T cell activation inhibitor 1. This gene encodes a protein belonging to the B7 costimulatory protein family. Proteins in this family are present on the surface of antigen-presenting cells and interact with ligand bound to receptors on the surface of T cells. Studies have shown that high levels of the encoded protein has been correlated with tumor progression. A pseudogene of this gene is located on chromosome 20. Multiple transcript variants encoding different isoforms have been found for this gene. [provided by RefSeq, Dec 2011] (NCBI Entrez Gene Database, 79679)
Link: https://ncbi.nlm.nih.gov/gene/79679
